# Striatum Protein Module pM24 (Darkgrey) PMID26900923

Organism: Mus musculus
Source: Enrichr library HDSigDB Mouse 2021
Set type: gene signatures collected for Huntington's disease research
Resource: https://www.hdinhd.org/

Genes (48):
- Atp2c1 (ATPase, Ca++-sequestering)
- Heatr1 (HEAT repeat containing 1)
- Cachd1 (cache domain containing 1)
- Iqsec3 (IQ motif and Sec7 domain 3)
- Isoc1 (isochorismatase domain containing 1)
- Ptprn2 (protein tyrosine phosphatase receptor type N polypeptide 2)
- Slc6a4 (solute carrier family 6 (neurotransmitter transporter, serotonin), member 4)
- Pam (peptidylglycine alpha-amidating monooxygenase)
- Ston2 (stonin 2)
- Utp3 (UTP3 small subunit processome component)
- Prpsap1 (phosphoribosyl pyrophosphate synthetase-associated protein 1)
- Scg5 (secretogranin V)
- Podxl2 (podocalyxin-like 2)
- Pcsk1 (proprotein convertase subtilisin/kexin type 1)
- Pnck (pregnancy upregulated non-ubiquitously expressed CaM kinase)
- Eml2 (echinoderm microtubule associated protein like 2)
- Aimp1 (aminoacyl tRNA synthetase complex-interacting multifunctional protein 1)
- Fads2 (fatty acid desaturase 2)
- Wdr75 (WD repeat domain 75)
- Ptprn (protein tyrosine phosphatase receptor type N)
- Slit1 (slit guidance ligand 1)
- Slit2 (slit guidance ligand 2)
- Rpl12 (ribosomal protein L12)
- Tmem9b (TMEM9 domain family, member B)
- Cog5 (component of oligomeric golgi complex 5)
- Gstm4 (glutathione S-transferase, mu 4)
- Sh3bgrl (SH3-binding domain glutamic acid-rich protein like)
- L2hgdh (L-2-hydroxyglutarate dehydrogenase)
- Fbxo10 (F-box protein 10)
- Usp11 (ubiquitin specific peptidase 11)
- Chn2 (chimerin 2)
- Adar (adenosine deaminase, RNA-specific)
- Pcsk1n (proprotein convertase subtilisin/kexin type 1 inhibitor)
- Tmf1 (TATA element modulatory factor 1)
- Hap1 (huntingtin-associated protein 1)
- Tnr (tenascin R)
- Bcap31 (B cell receptor associated protein 31)
- Suclg2 (succinate-Coenzyme A ligase, GDP-forming, beta subunit)
- Ahi1 (Abelson helper integration site 1)
- Rasgrf1 (RAS protein-specific guanine nucleotide-releasing factor 1)
- Scg2 (secretogranin II)
- B3gat3 (beta-1,3-glucuronyltransferase 3)
- Sntb1 (syntrophin, basic 1)
- Snx4 (sorting nexin 4)
- Mtm1 (X-linked myotubular myopathy gene 1)
- Commd9 (COMM domain containing 9)
- Baiap3 (BAI1-associated protein 3)
- Syt5 (synaptotagmin V)

Study: PMID:26900923
